# PF-00539758-00

Organism: Homo sapiens
Source: DSigDB
Evidence: expression signature from Connectivity Map microarrays

Down in MCF7 cells (1):
TXNIP

Up in MCF7 cells (1):
DSC2
